Gene set: GSE159678 6 V 7 CHLOROQUINE HUMAN
Species: Homo sapiens
Database: Enrichr library RummaGEO DrugPerturbations 2025
Study: GSE159678
Set type: genes differentially expressed after treatment with a drug or compound
Resource: https://rummageo.com/

Up-regulated or higher (603):
AARD ABLIM3 ACAA1 ACAP1 ACSS3 ADAM19 ADAMTS2 ADD3 ADGRB3 ADHFE1 AFAP1L2 AGAP2 AGFG1 AGTPBP1 AIFM3 AKAP13 AKAP9 ALOX12 AMOTL1 AMPH ANGPTL1 ANK1 ANKRD13D ANKRD34B ANLN
ANXA8L1 AP1G2 APLP1 ARHGAP24 ARHGEF1 ARHGEF5 ARMC12 ARMH1 ARMH2 ASGR1 ASGR2 ASPM ATG16L2 ATP23 ATP2B4 AURKB AVPR2 BAIAP3 BCL11A BCR BICC1 BIN2 BMP6 BMX BUB1B
C10orf105 C11orf21 C12orf75 C16orf54 C19orf38 C1orf115 C1orf116 C1QTNF7 C1RL C9orf72 CA5B CALHM5 CAMK2G CARS2 CBFA2T3 CBX4 CC2D2A CCDC198 CCDC69 CCDC83 CCDC88B CCND3 CCNE2 CD1D CD300H
CD33 CD40LG CD52 CD55 CD7 CDA CDC42EP3 CDCA7 CDH17 CDH23 CDKN2D CDT1 CDYL2 CEACAM4 CECR2 CEMIP2 CETP CFP CHRNA2 CHST12 CHST15 CHST8 CITED4 CLCF1 CLEC12A
CLEC12B CLEC1B CLMB CLSTN1 CLTCL1 CLU CMTM2 CMTM5 CNGA4 CNOT6 CNRIP1 CNTNAP3 COL18A1 COL8A1 COL9A3 CORO1A CORO2A CPE CPNE5 CPPED1 CR1 CRACR2A CREB5 CRISPLD2 CRYBG2
CSF3R CSNK1A1L CST7 CSTA CTSW CX3CR1 CXCR2 CYFIP2 DAAM1 DDIAS DENND3 DES DGAT2 DGKD DGKG DHFR DLC1 DMTN DNAAF11 DSEL DTL DUSP7 DYSF E2F1 E2F2
E2F8 EBF2 ECE1 EFEMP2 EGF EIF4E3 ENTPD1 EPB41L5 EPHB4 ERCC8 ERFL ERICH1 ESAM EXOC3L2 EXT1 EXTL2 F13A1 F2RL1 F5 FAM117B FAM181B FAM228B FAM53C FBXL5 FBXO9
FBXW7 FCN1 FES FFAR4 FGF13 FGF23 FGR FLOT2 FLT3 FMO4 FNBP1L FOLR3 FPR1 FPR2 FRAT1 FRAT2 FRMD3 FSTL3 FYN FZR1 GABBR1 GALNT14 GALNT3 GCA GDPD3
GDPD5 GFI1B GJB5 GLT1D1 GMFG GP1BA GP1BB GP9 GPCPD1 GPER1 GPR135 GPR27 GPR52 GRAP2 GRB14 GRM7 GUCY1B1 H2AC6 H3C7 HAL HBE1 HBG2 HDAC4 HDAC7 HEBP2
HELLS HHEX HID1 HMGB2 HOOK3 HORMAD1 HPCA HRH2 HSD17B13 ICAM2 ICAM3 ICAM4 IDUA IFFO2 IFITM5 IGF2BP3 IGFBP7 IL15 IL17RA IL18RAP IMPA2 ING1 INKA1 INPP4B INTS6
IPCEF1 IRAG1 IRAG2 IRS1 IRS2 ISL2 ITGA1 ITGA7 ITGAM ITGB3 JAK3 JAM3 JAZF1 KCNE1 KCNH7 KCNQ1 KCNQ5 KCTD15 KIF11 KIF21A KLF2 KRT80 LANCL3 LCNL1 LDLRAP1
LETM2 LGALS12 LILRA3 LILRA5 LIMD2 LIN7A LIPF LIPH LPGAT1 LRBA LRRC37B LRRC3C LRRC8B LRRK2 LTB4R LTBP1 LY6G6F LY75-CD302 LYST MAGI3 MAP2K6 MAP3K5 MAP4K1 MAP4K2 MAP4K4
MAPK14 MBD5 MBOAT1 MCTP2 MED13L MEFV MEGF9 MEIS1 MELK METAP1 METTL9 MICAL2 MINDY1 MKI67 MLLT3 MMP1 MMP17 MMP28 MNDA MPP7 MPPE1 MPZL2 MROH6 MS4A4E MSANTD5
MSRB1 MTARC1 MTARC2 MTMR11 MXD3 MYH9 MYLK MYO1G MYO7B NACC2 NANOS3 NBEAL2 NEDD9 NFE2 NHERF2 NHSL2 NIBAN1 NIPAL4 NKG7 NLRP1 NLRP12 NOD2 NPEPL1 NPY1R NREP
NRGN NUAK1 NUDT16 NUP210 NUTM2B OGT OOSP4B OPRL1 OR52K1 OR52K2 OR56B4 OR5H2 ORM1 OSCAR OXCT2 P2RY13 PABIR2 PADI4 PARD6G PAWR PCYT1B PDE3A PDE5A PDGFA PDLIM1
PDLIM2 PDZK1IP1 PEAK3 PEAR1 PECR PELI2 PGM1 PGM5 PHF21A PHYKPL PIEZO1 PIKFYVE PIP5K1B PKHD1L1 PLAAT3 PLAC8 PLBD1 PLCD1 PLEKHB1 PLEKHG6 PLSCR3 POLK POU5F2 PPIAP40 PPP1R14A
PPP2R5A PRAM1 PRKAR2B PRKN PRMT2IP PROK2 PRR7 PRRG3 PSD4 PTCH1 PTCRA PTGFR PTK2 PTK2B PTK6 PTP4A3 PXDN PXYLP1 RAB27A RAB3IP RAB40AL RAB44 RAC2 RAD51 RAD54L
RALGAPA2 RAP1GAP2 RASGEF1A RASGRP2 RASGRP4 RBM38 RBP4 RC3H1 RDM1 RGS14 RGS3 RGS6 RHOB RINL RIPOR2 RNASE2 RNASE3 RNF149 RNF175 RNF44 ROPN1L RPL37 RPL37A RPS29 RPS6KA4
RRM2 RSRP1 RXFP2 S100A12 S100A8 S100A9 S100P S100Z S1PR3 S1PR4 SCLT1 SCRG1 SCTR SELL SELPLG SEPTIN14 SERPINB1 SERPINE2 SESN3 SH2D3C SH3TC2 SHROOM1 SIAE SIGIRR SIRT5
SKIDA1 SLA2 SLC12A9 SLC16A7 SLC19A1 SLC22A15 SLC22A31 SLC24A4 SLC26A8 SLC2A3 SLC35D3 SLC37A3 SLC40A1 SLC44A2 SLC46A2 SLCO4C1 SLFN12L SLFN13 SLFN14 SLITRK4 SMAD1 SMAD3 SMARCD3 SNAPC3 SOWAHA
SPARC SPECC1 SPIDR SPNS3 SPTBN1 SRD5A1 SSH2 SSX2 SSX2B SSX2IP ST3GAL4 ST6GALNAC3 STIM1 STING1 STK38 STX16 SULF2 SULT1A1 SULT1A3 SULT1B1 SUSD1 SUSD3 SVIL SYNE1 SYNE3
SYNM SYTL1 TAF10 TAFA2 TAL1 TBC1D10C TBXA2R TCHP TDRP TENM1 TESC THEMIS TK1 TKT TLE3 TLK1 TMEM131L TMEM154 TMEM38A TMEM40 TMEM71 TMEM91 TMLHE TMTC1 TMTC2
TNFRSF10C TNK1 TNN TRAF3IP3 TREM1 TREML2 TRIM40 TRIM58 TRIM71 TRIM8 TRIOBP TSPAN18 TSPAN2 TSPAN32 TSPAN5 TSPOAP1 TTLL7 TTR TUBA4A TUBA8 TUBB TUT7 TYMS ULK1 UNC13D
UNC5A USP3 USP43 VANGL1 VCAN VIL1 VILL VIPR1 VNN2 VSIR WASF1 WNT11 XK XKR8 YES1 YOD1 ZBED6 ZBTB18 ZBTB37 ZC3H12B ZC3HAV1L ZCCHC24 ZNF185 ZNF367 ZNF395
ZNF66 ZNF737 ZNF792

Down-regulated or lower (1277):
FUBP3 SDF4 UBL5 MILR1 ALG8 CDCP1 TMEM86A OPN3 GSTZ1 MPV17 NECTIN2 CD163 LHFPL2 PAQR5 LPIN2 POLD2 SERPINB2 IER3 SLC4A7 MNMIP1 SEMA7A SPRING1 MRPS6 ARL2 SPAG9
CXXC5 PSMD1 UNC13B RNF26 LDAH RFTN1 DOCK10 CBLN3 TPRA1 MB21D2 WTAP ZCCHC8 AQP5 RRM1 GLDN IFI30 IFT70A LONP1 WBP1L AKAP8 PROC ALG12 ENOX2 KDM2B TBC1D14
MPDU1 ATP7A EPAS1 RBBP7 EOLA1 SLC39A9 ABHD12 TANC2 DGCR8 S1PR2 TRAF1 TPD52L2 GEMIN4 ZNF649 USP6NL H2AZ1 SHOX2 SLC36A1 UBQLN4 H1-0 PDE4DIP FOXD4L6 PMEPA1 PPARA SLC6A8
AKR1A1 CDK14 GLUL ETV3L FABP4 GNA15 SIPA1L3 SOCS5 KYNU ZNF331 PHF1 RAI1 NETO2 AUP1 MLLT6 ZNF267 SLC7A11 CASS4 JAKMIP2 RELB DNAI3 SLC23A1 KCTD17 SND1 ITGAE
SLC39A1 PEX5 RREB1 ATXN1 PHC1 TRNAU1AP CLIC2 EHF PLPP3 LACC1 MLH1 TMEM201 SLC46A1 ACVR2B CD163L1 ATG9A SOWAHC DCLRE1B TTYH3 ABHD6 DNAJB6 CYP27A1 F3 DLEU7 HNRNPH2
TMBIM6 LIMA1 NUBP2 SMAD7 SIRPA TDRKH CREBL2 EPB41L1 TAF3 ETF1 KDR SELENOM ENOX1 RNF5 SLC39A6 RBBP9 SYT12 G3BP1 GK KCNH4 PLEKHO2 MRAS PRPF40B KCNA10 TOP1MT
FIS1 DARS2 ID3 SLCO2B1 VPS35L TRIM39 ZBED1 HNRNPDL YJU2 MARCKSL1 ERRFI1 FTSJ3 GTF3C2 HMCES LAS1L SPRED1 NTAN1 OAZ2 BMAL2 SLAMF8 NCAPH2 CXCL3 ADCK5 FHAD1 HS3ST1
CENPS-CORT HIC1 ANPEP CYB561A3 DSG2 FCGR3B ZNF664 NEU3 CSF1R PPIP5K1 FPR3 ZBTB40 UBD LDLR MAPK9 IER5 FBXO42 PEA15 UBIAD1 XYLB ZBTB4 ICMT EMC10 MLF2 NDUFS1
LAMP3 SLC37A2 MEP1A STT3A PALS1 STEAP1 ZMYND15 ZNF317 GPR68 RASGEF1C MBD4 TTC12 SF3A3 MDFIC IL18BP RASA4 TCEAL6 IDO1 PKM IFT122 ZHX2 ADIPOR2 SNRNP25 NSMAF OSGIN1
ENG DCTPP1 SLC9A3 SLC37A4 PIK3R5 ITPRIPL2 ACP5 CAMK1G ARFGEF2 PLEK2 PNPLA4 AGK NUDT9 ACVR1 RNF121 COXFA4L3 TDP1 SLC25A39 TNS1 TCEAL4 P4HB COPS7A SAV1 CDK5RAP2 SLC4A8
ZNF615 RSAD1 SKIL TNIK POLR1A LRP12 ARHGAP9 PLCB3 KDSR MTCH2 ABL1 SOD2 PTGES2 POLR2G DUSP4 ZNF354B CD59 TMEM52B ZNF747 NFE2L1 ZNF112 VSIG4 RAB5C TRAF3 MAP3K14
HIVEP1 EHD4 POLE3 ARHGEF10L SLC39A10 BTBD19 ATP6V1F CALU SERPINH1 ZMIZ1 FUCA2 C6orf89 PAPSS1 TMEM14C SMURF2 SEPTIN10 LMLN RASA4B ARIH2 PRADC1 DAG1 CCDC47 ZSCAN22 SERINC1 CXCL8
THBS1 GPNMB RAB7B HSPA9 AGAP3 HDLBP CERS2 ZNF585B PARL ANAPC11 FZD7 CEP135 HERC2 UGDH CREM ATP13A5 ILF3 ATP6V0A1 FKBP2 DAB2 NQO2 TBC1D17 NCS1 PPARD ANGEL1
UTP18 HSD17B14 SLIT2 PSEN1 ANXA2 TBL2 ATRAID SOCS6 LGMN ZNF473 AHR ADAM9 TRMT2A LMTK1 GOLT1A ZNF134 RNASE7 GBGT1 TFPI2 METAP2 SLC15A3 CYB561D2 PSEN2 PDIA3 WDR33
SLC39A12 NENF FAIM2 ZDHHC16 MKNK1 PHLDB1 UBXN6 RGS12 ACTR8 CANX ARRDC2 ABR TSR2 RASAL2 ASMTL SPHK1 AIMP2 ATP2C1 UROD UGGT1 NAB2 PPA2 ERI2 NDC1 CHST2
TP53INP2 DUSP10 EXOSC10 SFR1 SMAP1 TAC4 UBE2D4 HEY1 CD209 PSMG3 HEXB TM9SF1 TRIM47 SNRNP200 TMEM50B ISCU BRF2 CRLF2 TOGARAM1 POLR2J NUCKS1 SLC3A2 TMED1 ZW10 NUP155
SSH1 FAM50A DNPH1 DNAJC14 IL10RA SDC2 JPT2 ZMYND11 HACL2 ATP1A4 YBX1 ZNF181 SIGMAR1 CDK2 GIGYF1 TRAPPC3 SGK1 ARG2 DNPEP SARNP LSG1 HAGH CTNNB1 ST3GAL1 WDR11
NCAPG ZNF497 BLTP3A RNF19B SPPL2A CPT2 M6PR DEPTOR TMEM127 ATF6 TSPYL2 PLEKHA7 SEC22C CD22 PDPN HECTD2 AP1B1 SYNGR2 VAC14 RHBDD2 MRPS15 ALG1 IDH2 TMED10 ZNF761
CKAP5 TUBB SLTM PPAN-P2RY11 L3MBTL2 SWAP70 CALR GPAA1 PLGRKT NUDT7 C3AR1 COPZ1 FTL SMG6 KIF1C EI24 OSBPL11 MAN2B1 ALKBH3 ZBTB5 KRT79 ARL3 PNPLA6 APMAP ALDH1A2
ARHGAP22 RBM8A HSF2BP H2AZ2 MFSD6 PTGFRN EMP1 RTEL1 PRPSAP1 SLC9A7 FCRLB EOGT B4GALT7 SLC35B4 QRICH1 CAMK1 MPZL1 DHRS3 DHX38 EPB41L3 KANSL3 SEMA6B TMEM53 DNAJB12 SRC
COA4 FUOM USP51 DNER RNF168 DNTTIP2 GADD45GIP1 COLGALT2 CEP164 CSF2RA AK8 NF2 PLXNA3 EIF2B5 ETV6 ZFHX2 RNASEK MYBPH PEX10 TOMM40 HPS4 USP36 MPHOSPH6 PRPF31 NINJ1
ARL6IP1 NPC1 BOD1 SHTN1 CD81 DYNLT3 PCCB PXDC1 ARMCX5 CUEDC2 SSBP1 DDR1 SMIM30 EBI3 GABARAPL1 CPM GAA RASL10A ADI1 ARMH3 RAD23A CYP1A1 DOK7 SLC5A3 MED29
GRB2 ACY1 TSPYL4 NCEH1 SKI PDCD6 ZMIZ2 RNF135 PFAS CENPX DUS3L TRIO STAM PAK4 ZNF260 ARHGAP18 HEATR5A RBSN JOSD1 RAMP1 ARHGAP12 SGPL1 USP40 MDC1 PCBD1
PARK7 TPRN GIPC1 BIRC3 HMGXB3 ST6GALNAC6 PPFIBP2 TRIP10 RMDN1 SLC35B1 SMAD6 DDX46 FTH1 NUP85 PLXNA1 TUBA1C GALNT6 METTL16 MRPS35 GDE1 TCEAL9 PAK1IP1 ATP6AP2 TTC31 CCRL2
GOLIM4 WDFY4 CCR7 CCL4 PHACTR1 SAMD1 LRRC3 NAB1 A2M SUMO2 PTMA HAUS7 VPS37C DPP7 PUS7 CD83 MS4A7 RASAL1 GNPTG RBM28 CLPTM1 TEX30 STX4 NEMP1 SURF1
THAP7 SLC2A8 VRK2 PLXND1 DBNDD2 CORO1B FAM162A PITPNA TRIM36 TMEM134 SFXN3 RNMT RUNX3 SPIRE1 SLC35B2 PHLDA1 MMAB CTTNBP2NL GALNT1 ARHGAP31 MRRF BTG3 NUP98 TIFAB GALE
IDE PLOD1 CCL3 CLN8 MMP14 ELOVL1 DNMT1 ZNF32 GAPVD1 CCL22 NUDT5 YIF1A ZSCAN20 TBC1D2B COL6A1 CRYBB1 ZNF614 TGFBR1 GPR108 VOPP1 FAM91A1 TMEM150A GNE GAS2L3 NFE2L2
TCTN3 PLAU ZC3H12A CDPF1 B3GLCT SNUPN CLPB ZNF57 NISCH DNAAF2 CIB1 GLOD4 TMEM209 BBS4 NUDT1 ARHGAP20 ABL2 ANKH SLC4A2 SLCO5A1 NR2C2AP CTNNA1 ADA TBXAS1 PRKAG1
FAM234B USP5 GPR107 SFMBT1 NRIP3 SAE1 SURF4 CCN2 RCBTB2 ITGAV SHB BRPF3 RPS19BP1 GGCT DHRS11 MCM3AP GAL3ST4 DOCK3 SLC27A4 TEC TMEM51 OPA3 GSAP JMJD4 GPX4
TRMO TANGO6 C2CD2 ZNF658 FBXO4 CTSB NCOA5 FILIP1L CELF6 MAGT1 DYNC1H1 EFTUD2 KLHL5 MVD PSMC5 TKTL1 CPQ MTMR2 ISOC1 PRMT2 DENND11 AKAP1 FGD6 SLC20A2 GTF3C5
CIAPIN1 FAM131C ACE IFNGR1 MFSD11 CCDC28A SLC11A2 PRDM4 PRPF8 PEAK1 TPRG1 RALA PSMD2 CXCL16 MRPL20 ACADVL RARS1 XPR1 PHPT1 DHDDS PDE4A LORICRIN ENTR1 CXCL13 PTPMT1
PRSS36 TRIM28 TUBA1B PPRC1 TMEM214 SEMA3A ZNF212 DDIT3 KCTD7 NHSL1 IL4I1 HRNR S100B TIMP1 RDH11 CYBB CCL18 MMP19 EPB41L2 PRDX1 STIM2 ATP1B3 COX14 ZSWIM4 BIN1
PPP1R37 DPP9 TM2D2 MYO1E DAGLA SLC26A2 IPO9 TACR1 CDKN2AIP RTL3 PLEKHM2 TIMM21 ZKSCAN2 ACTL6A TBC1D30 TXNDC12 AHI1 TP53BP1 CHRNA6 LAD1 XRCC6 NEU4 MRPL57 CBX1 ACHE
EXOC3 TAB2 TAFA3 SSRP1 ECHS1 GKN1 CNOT9 PMFBP1 SETDB2 DOCK4 ALG5 ITPR2 DNAJC5B KIFC3 SLC7A8 RPS6KA2 NUP62 LYSET ZNF629 EREG FOCAD GAB3 MERTK GPR162 ATP6V0B
PLA2G7 ZWILCH CCDC71L PILRA TDP2 ARHGAP10 GSN TREM2 TFRC ETV5 SLC43A3 TMED8 NFKB2 TMEM120A RBP1 ACP2 LUZP1 FPGS SLC30A5 OSER1 CARMIL1 SLC38A7 NR4A3 COL23A1 PI4K2A
PPIL2 CLEC4A COPRS YBEY MITF DNAJB5 DYRK2 TMEM208 GOLM2 PPIF VASH1 MAPKAP1 PRDM10 MRTO4 CXCL2 ZNF710 ATF6B EMC4 CALCR MED8 VDAC2 TNPO2 DEPDC7 ZCCHC14 CIAO2A
ZNF219 DDX10 DHX8 RASGRP3 SLC8B1 ARL6IP5 LYRM2 BET1L AMZ2 SEC22B JMJD8 PJA2 SRRT COL6A2 NUP88 CYFIP1 IRF2BP2 RNASE1 CCDC170 KRTAP11-1 EEPD1 TMEM205 TNFSF9 RNF220 SDCBP
NXT2 LXN ATP6AP1 LAMB3 NCR3LG1 AVPI1 MRC2 POLR3H TGFBI AFG3L2 IGFN1 GPR84 SLC39A8 SLC25A19 BRCC3 PACC1 TULP3 TXNRD1 WDR46 POLD1 LPXN SGK3 SRD5A3 COXFA4 MTOR
PTMS DUSP12 TACC1 HMGCL RAPGEF1 GPR157 MAFB ZNF286A WDR19 CHD4 CD84 CTNS NUP188 TVP23A TMED9 KITLG PHB1 GPR31 PRKAG3 RAB34 TSPYL5 CEP170 STARD13 DDB1 AKR1C1
CLN6 TCP11L1 QNG1 CTSZ ZBTB46 COA7 FOXP4 MKKS ZDHHC4 EGFL7 WDR81 H1-10 SPRED2 ZNF584 ABCC3 PAQR3 LTBP3 GSDME ATP13A3 ICOSLG TPBGL PSME4 INTS9 IL36B TRAP1
INSM1 SPECC1L PA2G4 ETV3 ACVR2A PDXDC1 SRRD PIR SMG9 MEX3D WWC2 PPM1N HAUS8 DCHS1 MLEC TBC1D16 UQCR11 C17orf58 SDC4 MICOS13 HACD2 CNRIP1 PXMP2 NFKBIE WHRN
HDAC6 DVL3 GPR35 CABLES2 NAT8 PLBD2 PWWP3A GLIS3 ZNF469 PLRG1 TOE1 EARS2 EDC3 MCRIP2 ST13 ANKRD66 COX7A2 SOD1 CXCL5 LSM4 MORF4L2 SYS1 IMMT CELSR1 IER5L
DSE SDCCAG8 GTF2IRD1 CTSL SLC35F6 GMNN HDAC2 PCDHGA10 TIMMDC1 SKP1 SNX9 CTNND1 DUSP16 AP2M1 CDC42BPB MACO1 HIBADH ASIC2 ENTPD5 EBF4 AP3M2 SNX8 FBXO25 FMNL3 ZNF155
TRIM65 HBEGF HEATR6 NPL COL22A1 MAPK13 AHCY PBDC1 SERPINF2 SQSTM1 PLTP RAB42 FSCN1 RANBP2 ST3GAL6 HNMT CDK9 DAD1 TTLL4 ACTRT3 USP11 BCAP31 SLC6A4 RTL6 COMMD4
COLGALT1 CASTOR1 TMEM147 GORAB SPNS1 TNFRSF11A TECR NIF3L1 RAB13 SPRY2 ABCF1 MTFR1 IL36R PLXNA2 RALGDS FN1 POLR1B NT5DC2 SUMF2 SYNPO TNFSF15 MRC1 WDR17 SEC63 SFMBT2
ADAP2 PFDN1 NRP1 CFAP36 MYO9B FJX1 DDX24 NCCRP1 CPSF3 YIPF2 AP2A2 RING1 SIPA1L2 MIPEP MMP9 EFL1 NOL6 STEAP3 ZNF768 P4HA1 VAMP8 SAP130 FAM20C OLR1 AHCYL1
IRAK2 ALCAM BEX4 ATRN GARIN4 NRP2 OLFML2B TUBGCP5 E2F6 TGFBR2 MCOLN1 XRCC1 CCR5 ZNF432 NUTF2 MAST2 ENDOG PLEKHB2 GNA12 TMIGD3 TRAPPC2L ARID5B DIABLO SLC25A13 ADCK1
ERI3 AIFM2 UBAC2 ERV3-1 INPP1 UBAC1 ALG2 TTC3 CAMSAP2 VEGFD ZNF462 SPATC1 TBL1XR1 CHMP4B CNOT12 ABHD8 CPAP RHNO1 DRC10 TRERF1 TMEM38B ZBTB10 GGA1 ARHGAP35 FAM220A
HBP1 MTFP1 CPNE6 URGCP ACBD6 CYP2S1 CFAP410 PCDHB16 FDPS MTMR9 ENTHD1 RNF187 WDR35 ICAM1 ATP6V1C1 VEGFB TGIF1 AHRR ALPK2 KLHDC3 PPIA SLC39A7 IMPACT LMNA FLYWCH2
C3 DDX47 RAPH1 PRKAR2A EEF2K PTPN11 ATP2A2 CRYL1 ANXA5 ADRA2B NFXL1 SAMSN1 SETD1A NPR1 ZNF772 TXLNB CXXC1 SCAMP4 ADAM28 CBR3 TMEM218 ANKRD42 ZNF229 DOCK1 HIF1A
RMDN3 HNRNPLL ASPSCR1 GPR183 BAIAP2 DMXL2 RTL5 USP14 FABP5 PID1 YIPF3 ATG7 LAPTM5 GSTCD STT3B PRPS1L1 COG2 NPC2 CMKLR1 FTO IL21R P2RY6 RAP2A PSCA VCP
THUMPD3 ZNF577
